# Afatinib_NCI-H2030

Organism: Homo sapiens
Source: Harmonizome dataset Tahoe Therapeutics Tahoe 100M Perturbation Atlas
Set type: drug perturbation
Association: gene-drug perturbation associations by differential expression of gene following drug perturbation
Measurement: gene expression by RNA-seq

Afatinib perturbation in NCI-H2030 cell line (Tahoe Therapeutics)

Increased expression (100):
- AKAP12 (A-kinase anchoring protein 12)
- PLOD2 (procollagen-lysine,2-oxoglutarate 5-dioxygenase 2)
- MT2A (metallothionein 2A)
- IER3 (immediate early response 3)
- CXCL8 (C-X-C motif chemokine ligand 8)
- PTMA (prothymosin alpha)
- VIM (vimentin)
- COXFA4L3 (cytochrome c oxidase associated subunit FA4L3)
- TM4SF1 (transmembrane 4 L six family member 1)
- NPM1 (nucleophosmin 1)
- S100A6 (S100 calcium binding protein A6)
- ERRFI1 (ERBB receptor feedback inhibitor 1)
- NAP1L1 (nucleosome assembly protein 1 like 1)
- PDE4D (phosphodiesterase 4D)
- AP2B1 (adaptor related protein complex 2 subunit beta 1)
- ASPH (aspartate beta-hydroxylase)
- DGKD (diacylglycerol kinase delta)
- ETS1 (ETS proto-oncogene 1, transcription factor)
- IL6 (interleukin 6)
- PYGL (glycogen phosphorylase L)
- AHNAK (AHNAK nucleoprotein)
- CTNNA1 (catenin alpha 1)
- CCL2 (C-C motif chemokine ligand 2)
- CYP1B1 (cytochrome P450 family 1 subfamily B member 1)
- BHLHE40 (basic helix-loop-helix family member e40)
- KDM3A (lysine demethylase 3A)
- CFLAR (CASP8 and FADD like apoptosis regulator)
- EEF1A1 (eukaryotic translation elongation factor 1 alpha 1)
- RPS8 (ribosomal protein S8)
- DNAJC5 (DnaJ heat shock protein family (Hsp40) member C5)
- RPL37A (ribosomal protein L37a)
- YWHAZ (tyrosine 3-monooxygenase/tryptophan 5-monooxygenase activation protein zeta)
- ERO1A (endoplasmic reticulum oxidoreductase 1 alpha)
- TFPI2 (tissue factor pathway inhibitor 2)
- ARPC2 (actin related protein 2/3 complex subunit 2)
- CCT5 (chaperonin containing TCP1 subunit 5)
- TFPI (tissue factor pathway inhibitor)
- IGFBP3 (insulin like growth factor binding protein 3)
- FAM107B (family with sequence similarity 107 member B)
- SOX4 (SRY-box transcription factor 4)
- TPT1 (tumor protein, translationally-controlled 1)
- TPM4 (tropomyosin 4)
- YWHAE (tyrosine 3-monooxygenase/tryptophan 5-monooxygenase activation protein epsilon)
- CDC42 (cell division cycle 42)
- RPS27A (ribosomal protein S27a)
- SET (SET nuclear proto-oncogene)
- JAK1 (Janus kinase 1)
- EIF1 (eukaryotic translation initiation factor 1)
- CANX (calnexin)
- BZW1 (basic leucine zipper and W2 domains 1)
- SLC38A1 (solute carrier family 38 member 1)
- MYOF (myoferlin)
- STAT1 (signal transducer and activator of transcription 1)
- S100A10 (S100 calcium binding protein A10)
- MYL6 (myosin light chain 6)
- BIRC3 (baculoviral IAP repeat containing 3)
- ELL2 (elongation factor for RNA polymerase II 2)
- RAI1 (retinoic acid induced 1)
- FGD6 (FYVE, RhoGEF and PH domain containing 6)
- NAMPT (nicotinamide phosphoribosyltransferase)
- SLC25A37 (solute carrier family 25 member 37)
- ACTG1 (actin gamma 1)
- HSPD1 (heat shock protein family D (Hsp60) member 1)
- CXCL2 (C-X-C motif chemokine ligand 2)
- IL6ST (interleukin 6 cytokine family signal transducer)
- SLC2A3 (solute carrier family 2 member 3)
- SERPINE2 (serpin family E member 2)
- PGK1 (phosphoglycerate kinase 1)
- BIRC2 (baculoviral IAP repeat containing 2)
- SERINC1 (serine incorporator 1)
- ZFHX3 (zinc finger homeobox 3)
- EGFR (epidermal growth factor receptor)
- ITGA6 (integrin subunit alpha 6)
- ITGA2 (integrin subunit alpha 2)
- YWHAB (tyrosine 3-monooxygenase/tryptophan 5-monooxygenase activation protein beta)
- CAVIN1 (caveolae associated protein 1)
- AGFG1 (ArfGAP with FG repeats 1)
- PTPRJ (protein tyrosine phosphatase receptor type J)
- ABTB2 (ankyrin repeat and BTB domain containing 2)
- ZMYND8 (zinc finger MYND-type containing 8)
- ANGPTL4 (angiopoietin like 4)
- KTN1 (kinectin 1)
- PSMC6 (proteasome 26S subunit, ATPase 6)
- MARCKS (myristoylated alanine rich protein kinase C substrate)
- ST13 (ST13 Hsp70 interacting protein)
- LAMB3 (laminin subunit beta 3)
- KLF6 (KLF transcription factor 6)
- GABARAPL1 (GABA type A receptor associated protein like 1)
- PHLDB2 (pleckstrin homology like domain family B member 2)
- BTG1 (BTG anti-proliferation factor 1)
- MT1X (metallothionein 1X)
- KIAA0319 (KIAA0319)
- RPS18 (ribosomal protein S18)
- KPNB1 (karyopherin subunit beta 1)
- INHBA (inhibin subunit beta A)
- LMAN1 (lectin, mannose binding 1)
- BNIP3L (BCL2 interacting protein 3 like)
- DSE (dermatan sulfate epimerase)
- TPM1 (tropomyosin 1)
- CDCP1 (CUB domain containing protein 1)

Decreased expression (100):
- FTL (ferritin light chain)
- TMSB10 (thymosin beta 10)
- POTEF (POTE ankyrin domain family member F)
- RPS4Y1 (ribosomal protein S4 Y-linked 1)
- HSP90AA1 (heat shock protein 90 alpha family class A member 1)
- GAPDH (glyceraldehyde-3-phosphate dehydrogenase)
- EEF2 (eukaryotic translation elongation factor 2)
- PABPC1 (poly(A) binding protein cytoplasmic 1)
- RPL23 (ribosomal protein L23)
- EGR1 (early growth response 1)
- RPL3 (ribosomal protein L3)
- ROBO2 (roundabout guidance receptor 2)
- DOCK4 (dedicator of cytokinesis 4)
- IGF2 (insulin like growth factor 2)
- ARIH1 (ariadne RBR E3 ubiquitin protein ligase 1)
- MCL1 (MCL1 apoptosis regulator, BCL2 family member)
- HNRNPC (heterogeneous nuclear ribonucleoprotein C)
- CITED2 (Cbp/p300 interacting transactivator with ED-rich tail 2)
- YBX1 (Y-box binding protein 1)
- HMGA1 (high mobility group AT-hook 1)
- LANCL1 (LanC like glutathione S-transferase 1)
- RBM39 (RNA binding motif protein 39)
- PFN1 (profilin 1)
- PARD3 (par-3 family cell polarity regulator)
- BRD2 (bromodomain containing 2)
- PTK2 (protein tyrosine kinase 2)
- CNOT1 (CCR4-NOT transcription complex subunit 1)
- ITGB1 (integrin subunit beta 1)
- RAB7A (RAB7A, member RAS oncogene family)
- FGB (fibrinogen beta chain)
- THSD4 (thrombospondin type 1 domain containing 4)
- POLR2A (RNA polymerase II subunit A)
- SPRED2 (sprouty related EVH1 domain containing 2)
- RBM25 (RNA binding motif protein 25)
- ERBIN (erbb2 interacting protein)
- SEMA3C (semaphorin 3C)
- RPS19 (ribosomal protein S19)
- NOP58 (NOP58 ribonucleoprotein)
- PKM (pyruvate kinase M1/2)
- EIF3H (eukaryotic translation initiation factor 3 subunit H)
- MBNL1 (muscleblind like splicing regulator 1)
- COPA (coat protein complex I subunit alpha)
- TTC28 (tetratricopeptide repeat domain 28)
- TMEM131 (transmembrane protein 131)
- NFAT5 (nuclear factor of activated T cells 5)
- LOC112694756 (uncharaterized LOC112694756)
- MEF2D (myocyte enhancer factor 2D)
- USP34 (ubiquitin specific peptidase 34)
- COG5 (component of oligomeric golgi complex 5)
- RASAL2 (RAS protein activator like 2)
- VPS13B (vacuolar protein sorting 13 homolog B)
- P4HB (prolyl 4-hydroxylase subunit beta)
- DSCAM (DS cell adhesion molecule)
- HSP90AB1 (heat shock protein 90 alpha family class B member 1)
- RERE (arginine-glutamic acid dipeptide repeats)
- HNRNPA2B1 (heterogeneous nuclear ribonucleoprotein A2/B1)
- FLNA (filamin A)
- FTH1 (ferritin heavy chain 1)
- TSC22D2 (TSC22 domain family member 2)
- WDR43 (WD repeat domain 43)
- MAML3 (mastermind like transcriptional coactivator 3)
- PDIA3 (protein disulfide isomerase family A member 3)
- INO80 (INO80 complex ATPase subunit)
- PDIA6 (protein disulfide isomerase family A member 6)
- CDK2AP2 (cyclin dependent kinase 2 associated protein 2)
- APLP2 (amyloid beta precursor like protein 2)
- RPL13A (ribosomal protein L13a)
- RPL8 (ribosomal protein L8)
- KCNQ5 (potassium voltage-gated channel subfamily Q member 5)
- RPL11 (ribosomal protein L11)
- RACK1 (receptor for activated C kinase 1)
- PSME4 (proteasome activator subunit 4)
- RLF (RLF zinc finger)
- ANKHD1 (ankyrin repeat and KH domain containing 1)
- ANKRD11 (ankyrin repeat domain 11)
- RPL4 (ribosomal protein L4)
- PRR16 (proline rich 16)
- RTN4 (reticulon 4)
- UBC (ubiquitin C)
- GPBP1 (GC-rich promoter binding protein 1)
- BSG (basigin (Ok blood group))
- RICTOR (RPTOR independent companion of MTOR complex 2)
- MKLN1 (muskelin 1)
- EIF5 (eukaryotic translation initiation factor 5)
- CCNL1 (cyclin L1)
- RPS5 (ribosomal protein S5)
- CAMK2D (calcium/calmodulin dependent protein kinase II delta)
- CENPF (centromere protein F)
- TPX2 (TPX2 microtubule nucleation factor)
- FBXO11 (F-box protein 11)
- SFPQ (splicing factor proline and glutamine rich)
- SERF2 (small EDRK-rich factor 2)
- APP (amyloid beta precursor protein)
- GLIS3 (GLIS family zinc finger 3)
- TBC1D5 (TBC1 domain family member 5)
- UBAP2L (ubiquitin associated protein 2 like)
- SEC31A (SEC31 homolog A, COPII component)
- ARHGEF12 (Rho guanine nucleotide exchange factor 12)
- BIRC6 (baculoviral IAP repeat containing 6)
- AP1G1 (adaptor related protein complex 1 subunit gamma 1)
